Striatum RNA M34 Module (Darkmagenta) PMID26900923
Mus musculus, Enrichr library HDSigDB Mouse 2021

Study: PMID:26900923
Set type: gene signatures collected for Huntington's disease research
Resource: https://www.hdinhd.org/

Genes (157):
Abitram, Adgrb3, Adnp2, Aebp2, Ap3b1, Arhgap19, Atf2, Atmin, B3galnt2, Bag4, Bend7, Bmpr1a, Cadm2, Carm1, Cbfa2t2, Ccdc15, Cd163, Cdh13, Cdh8, Cdyl2, Clcn1, Cmya5, Cnnm2, Cpap, Cplane2,
Crebrf, Csgalnact2, Csmd3, Ctcf, Dcaf7, Dcc, Ddx42, Diaph2, Eapp, Efhc2, Eif4enif1, Ezh2, Fam124a, Fam184a, Fat3, Fbxl3, Fnip1, Frem2, Galnt13, Gclc, Ggnbp2, Gramd4, Grap2, Grem2, Grm7,
Gxylt1, Hnrnpul2, Idi1-ps1, Il1rapl2, Itfg1, Jade1, Kbtbd3, Kctd16, Kdm3b, Kdsr, Kif27, Klhdc1, Large1, Lclat1, Lhfpl4, Lig3, Lrif1, Magi2, Map2k6, Mapk1ip1l, Mcm5, Med23, Mmp16, Mospd2, Musk,
Nbr1, Notch2, Nrxn3, Nucleolin, Oga, Oip5, Osbp, Otud4, Oxct1, Pbx1, Pcdhga7, Pcdhga8, Pcdhgb4, Pcdhgb6, Pcdhgb7, Pcdhgc5, Pde4b, Phf21a, Pibf1, Pik3cb, Pnisr, Ppat, Ppil6, Ppm1a, Ppp1cb,
Ppwd1, Prdm4, Prkca, Prkx, Prtg, Psip1, Rbms1, Rbmx, Rcvrn, Reln, Rev1, Rimbp3, Rpe65, Runx1t1, Scn3a, Sde2, Sertad2, Sgcz, Sgtb, Sh3kbp1, Siae, Sin3a, Skil, Slc2a13, Slc35d1,
Slc35f1, Slf1, Smarcal1, Smyd3, Spats2, Sprtn, Srr, Srsf1, Stag1, Tab2, Tbc1d23, Tbl1xr1, Tcea1, Tfdp2, Thrb, Tm9sf4, Tmem63c, Tsr1, Ubxn2b, Upf2, Usp12, Usp42, Usp48, Utrn, Vti1a,
Wdr33, Zbtb34, Zbtb43, Zc3h7a, Zfp2, Zhx1, Zscan20
